# Cortex RNA M20 Module (Royalblue) PMID26900923

Organism: Homo sapiens
Source: Enrichr library HDSigDB Human 2021
Set type: gene signatures collected for Huntington's disease research
Resource: https://www.hdinhd.org/

Genes (266):
ABCB8, ABHD11, ACOX3, ADAMTS20, ADSS1, ALDH3B1, ALDH3B2, ALG1, ALG1L2, ALOXE3, AMBRA1, AMDHD2, ANAPC5, ANKRD35, ANKRD39, ANTKMT, APBB3, APEH, ARFGAP1, ARHGAP27, ARMC5, ARRDC1, ARSA, ASL, ASPSCR1,
ATOH7, ATP10D, ATRAID, BAIAP2L2, BCKDK, BCL7C, BHLHA9, BRD2, CARD19, CBX4, CBX7, CBX8, CCDC106, CCDC13, CCDC166, CCDC71, CD37, CDC42EP1, CDK5RAP3, CEP131, CHCHD7, CLDN5, CNNM3, COG7, COL2A1,
COL5A3, COL6A2, COL9A2, COLGALT1, COMMD5, COQ8A, COQ9, CORO1B, COXFA4L2, CPSF4, CTSA, CTSF, DBNDD1, DCLK2, DCXR, DENND6B, DGAT1, DHX34, DMAP1, DNASE1L1, DUSP23, DYNC2I2, ECHDC2, EEF2K, EEFSEC,
EFCAB15P, ELMO3, EML2, EML3, EN2, ENO3, ESS2, F12, FAAP20, FAH, FAHD2A, FAHD2B, FAM181A, FAM3A, FANCE, FANCG, FCHSD1, FGF22, FIRRE, FKRP, FLT3LG, FOXQ1, FPGS, GALNS, GAS1,
GFRA4, GFUS, GM2A, GMPPA, GP5, GPR25, GPR62, GSTT2, GSTT2B, GTF2H4, H1-2, HADH, HES6, HEXD, HEXIM2, HGH1, HINT2, HOOK2, HPS1, INAVA, IZUMO4, KLHL36, KPTN, LARP6, LIG1,
LPCAT2, MAGED2, MBLAC1, MIF4GD, MIIP, MLYCD, MPG, MRGPRE, MRI1, MRPL2, MRPS10, MTG1, MUS81, MVP, MZF1, NAA80, NAAA, NAGA, NAGK, NCAPD2, NDST2, NEURL2, NKPD1, NKX2-2, NPR2,
NRARP, NRBP2, NTN3, NUDT17, OLIG2, P3H4, PABPN1, PALD1, PAQR6, PATZ1, PCCB, PCED1A, PCSK4, PHF12, PIAS3, PIGO, PIGZ, PIK3IP1, PKDCC, PLD4, PLSCR3, PLVAP, PNMA3, POFUT1, POLA2,
POLL, PPM1M, PPOX, PPP1R3F, PREB, PRKN, PRRT4, PSMB8, PTH1R, PUF60, QSOX1, RAB34, RADIL, RCC1L, RNF135, RNLS, ROM1, RPRM, RPUSD3, RSRP1, S100A16, SARS2, SHROOM1, SHROOM3, SLC35B2,
SLC44A2, SLC50A1, SLC5A6, SLX1A, SLX1B, SNAPC2, SND1, SNHG20, SNX32, SOX2, SREBF1, SUGP1, TAP2, TARBP2, TARS2, TBCD, TBL3, TCEA2, TFAP4, TFR2, THA1P, THAP3, TIGD5, TM7SF2, TMED1,
TMEM125, TMEM150A, TMEM203, TMEM219, TMEM51, TNNI1, TOP3B, TRAF4, TREM2, TRMU, TRPT1, TRUB2, TSPO, TUBG1, TUBG2, TUBGCP2, UCKL1, UNC93B1, UNK, USP30, VPS16, VWA3A, WDR24, WDSUB1, WHAMM,
WTIP, WWP2, ZBTB22, ZC3H4, ZDHHC4, ZNF212, ZNF213, ZNF316, ZNF341, ZNF362, ZNF688, ZNF707, ZNF768, ZNF775, ZNF777, ZNF784

Study: PMID:26900923
